Perturbed factor: Stat5b (DataSet_11_234)
Species: Mus musculus
Database: KnockTF
Method: differential expression after knockdown or knockout of a transcription factor or cofactor; direction is not given

Most changed genes, in the source's order (500):
Zmym2, Upf2, Dock10, Atad2, Zfp37, Nipbl, Myo9a, Zfp277, Scaper, Syne2, Shprh, Mphosph9, Brwd3, Zfp97, F8, Nbeal1, Thoc2, Frmd4a, Zfp655, Stag1, Adamts12, Kif18a, Vps13b, Zfp445, Mysm1,
Gtf2h1, Cbx3, Iqcb1, Stxbp4, Wrn, Polq, Ankrd28, Herc1, Nfat5, Cenpk, Stim1, Tpr, Esco1, Sbf2, Dst, Ccdc112, Ttc14, Vldlr, Dnajc10, Lyst, Rsrc1, Atl2, Son, Bclaf1, Trip11,
Sema3c, Mrpl19, Braf, Fgd4, Eea1, Ntrk3, Papola, Zfp281, Chka, Tpm3, Tbc1d4, Mpv17, Pik3c2a, Sh2d5, Ccr6, Rad18, Dgkh, Nsf, Paip1, Psmc2, Invs, Zfp386, Myo6, Nes, Cpsf6,
Bzw2, Psmd2, Alox5, Npas3, Melk, Card10, Pcdhb2, Asb13, Olfm3, Mug2, Ddhd1, Calu, Sec22c, Phf14, Kras, Ranbp1, Btnl2, Clec4a3, Ppp1r3b, Auh, Mlxip, Prlr, Rasip1, Adsl, Pla2g4d,
Samd14, Brd1, Stmp1, Bmpr2, Abhd6, Zzz3, Mgll, Apbb1ip, P2rx4, Sec14l3, Thrsp, Myh6, Gzmd, Prickle2, Acot10, Chrna10, Rab18, Tcerg1, Sepsecs, Vill, Mpp3, Slc25a34, Ssb, Cbx5, Rufy3,
Ikzf5, Tslp, Zc3h11d, Cxxc5, Nup155, Moxd1, Armcx6, Daam1, Mcfd2, Ddx24, Cdc42ep1, Krtdap, Stat1, Brsk1, Ube2f, Aldh1a2, Stam2, Rprd2, Kat2b, Elovl6, Stfa2l1, 1700105P06Rik, Ppie, Syt11, Pkhd1l1,
Dhx9, Srp19, Ing4, Fat3, Dnajc6, Ercc3, Ruvbl1, Dnajc16, Synpo2, Rps13, Clec16a, Sdk2, Prb1a, Rhag, Ppp1r1b, Galc, Gnpda1, Edaradd, Dctn2, Gpr27, Dtna, Ceacam16, Grik2, Vbp1, Mixl1,
Adam11, Fbxl4, Lss, 2810408A11Rik, Cr2, Abo, Aqp1, Myo1c, C4a, Slc2a2, Rufy2, Morn3, Brdt, Or5b119, Tgfb1i1, Kif27, Myoz2, Rcbtb1, Dux, Zfp72, Atp2b3, Chd6, Rap2b, Maff, 4930599N23Rik,
Xpot, Lbr, Pdcd5, Otof, Htra3, Fzd3, Rab23, Ghr, Polr3f, Klk13, Pten, Aif1, Rpa2, Bcl10, Or8b43, B4galt5, Abcc1, Glyat, Casp3, Gng12, Slamf1, App, Loxl4, Hdc, Bzw1,
Ep400, Or4d10c, Gpx8, Faim, Atl1, Pcdh19, Parp4, Cd6, Rnf167, Npffr2, Hgf, Usp38, Cttn, Mcam, Akap12, Zfp46, Slc39a4, Fkbp2, Zfp558, Arnt, Hebp2, Gnat3, Actc1, Slc45a2, Hs1bp3,
Ets1, Rrm2b, Hira, Clcf1, Eya3, D030028A08Rik, Cnga3, Trp63, Itgb2l, Slc26a2, Arhgdig, Rbm10, Vamp1, Slc38a11, Ndufb8, Trdmt1, Acot7, Or51q1, Pnpla5, Ssty2, Dmxl2, Grb14, Matn2, Gtf2h2, F11,
Nrxn3, Gpc5, Myb, Nrg1, Igsf10, Mageb3, Slc1a2, Nags, Txlnb, Kcnrg, Zfp609, Aifm2, Stau2, Clgn, Ptpn22, Dnajb6, Itpripl2, Ppbp, Dlx5, Scn10a, B3galt6, Rps12, Pax1, Aicda, Prpf8,
Or4c58, Zpbp2, Map3k6, H2-M10.6, Rbp2, Nbl1, Hcrtr1, Or6c76, Flt4, Tmtc4, Mobp, Atp2b2, Slc1a5, Capzb, Zdhhc19, Adamts16, Tmem144, Gal3st3, Col6a2, Tmco4, Rdh5, Gls, 1700091H14Rik, Trit1, Nox1,
Dagla, Or8k41, Or10am5, Ypel4, Tlx2, Bbs12, Unc13d, Gm815, Fam236e, Pcdha2, Akr1c14, Olr1, Capza2, Cars1, Ankrd33, Brsk2, Tnfrsf10b, Gpx5, Slc25a20, Itga4, Arfgap1, Lamc2, Nrp2, Thsd4, Hsd17b11,
Ly9, Satb2, Cdh19, Rbm15, Lrrfip1, Hif1an, Prdm10, Adamts13, Tbx4, Acsm3, Rad23b, Ldhc, Lhx6, Or8k23, Rorb, Sec62, Inpp5f, P2rx6, Nudt15, Bid, Or2b4, Ikzf1, Lats1, Purg, Dnase2b,
Oxr1, Abcb8, Pcdha7, Ankra2, Slc25a32, Onecut3, Tmprss4, Ramp3, Klk1b5, Ermp1, Nfxl1, Ttc9c, Helb, Trpm7, Sp100, Pik3r3, Acrbp, Prp2, Ddx19b, Or10aa1, Mapda, Or4n4, Khdc1c, Eomes, Gnat1,
Plxnc1, Akap13, Phf12, Cav2, Or5j3, Spaca7b, Nup50l, Zfp236, Matn4, Or8c11, Gstcd, Mdh1, Cacna1h, Cyp2d26, Tnik, Robo4, Trub1, Csf3r, Ppp2r5c, Slc39a7, Nbn, Arpc5, Trpm6, Casp2, Cep250,
Tgfbr2, Ric3, Sfxn3, Cacna1e, Orc4, Lgals8, Tex2, Wee1, Fcrla, Mrgprx1, Apex2, Or10al4, Ca9, Ms4a3, Atf6, Myo5b, Hdac9, Shh, Fbxo8, Gde1, Ccr5, Mypn, Atg9a, Pus1, Ugt2a3,
Sdf2, Gstk1, Prkrip1, Cd209c, Tmem102, Ss18, Gucy2c, Elf5, Ube2i, Umps, Serpinf2, Glt8d1, Grm7, Cacnb3, Or2t47, Hoxa3, Timp3, Or2y1b, Plod2, AU021092, Epc1, Plekhg1, Plat, Upk3b, Srpx2,
Bag4, Parl, Wars2, Asap3, Vps33a, Rnf141, Trim38, Cgnl1, Mug3-ps, Kcna10, Ptafr, Foxp1, Klk1b27, Gps1, Akt3, Wnt10b, Kcnt1, Scn8a, Cenpo, Set, Elk1, Abi3bp, Gdnf, Zfp646, Fsip1
